Gene set: Palmatine (chloride)_COLO 205
Species: Homo sapiens
Database: Harmonizome dataset Tahoe Therapeutics Tahoe 100M Perturbation Atlas
Description: Palmatine (chloride) perturbation in COLO 205 cell line (Tahoe Therapeutics)
Set type: drug perturbation
Association: gene-drug perturbation associations by differential expression of gene following drug perturbation
Measurement: gene expression by RNA-seq

Increased expression (100):
- LMO7 (LIM domain 7)
- DNAJC15 (DnaJ heat shock protein family (Hsp40) member C15)
- SPTBN1 (spectrin beta, non-erythrocytic 1)
- SMAD3 (SMAD family member 3)
- MYO1E (myosin IE)
- VCL (vinculin)
- CHST11 (carbohydrate sulfotransferase 11)
- MACC1 (MET transcriptional regulator MACC1)
- SLC12A2 (solute carrier family 12 member 2)
- RUNX1 (RUNX family transcription factor 1)
- LRCH1 (leucine rich repeats and calponin homology domain containing 1)
- SNTB1 (syntrophin beta 1)
- ITGA6 (integrin subunit alpha 6)
- EXT1 (exostosin glycosyltransferase 1)
- EFNB2 (ephrin B2)
- STK24 (serine/threonine kinase 24)
- ANXA2 (annexin A2)
- RNF213 (ring finger protein 213)
- ELOF1 (elongation factor 1)
- SQSTM1 (sequestosome 1)
- ETV6 (ETS variant transcription factor 6)
- B4GALT5 (beta-1,4-galactosyltransferase 5)
- AREG (amphiregulin)
- TJP1 (tight junction protein 1)
- LCN2 (lipocalin 2)
- ATP11A (ATPase phospholipid transporting 11A)
- CTBP2 (C-terminal binding protein 2)
- NFAT5 (nuclear factor of activated T cells 5)
- EPHB2 (EPH receptor B2)
- TNFRSF21 (TNF receptor superfamily member 21)
- MGAT5 (alpha-1,6-mannosylglycoprotein 6-beta-N-acetylglucosaminyltransferase)
- CEMIP (cell migration inducing hyaluronidase 1)
- MSI2 (musashi RNA binding protein 2)
- DSCAM (DS cell adhesion molecule)
- ARHGAP26 (Rho GTPase activating protein 26)
- MACF1 (microtubule actin crosslinking factor 1)
- KYNU (kynureninase)
- SHB (SH2 domain containing adaptor protein B)
- MX1 (MX dynamin like GTPase 1)
- FAT1 (FAT atypical cadherin 1)
- AKAP13 (A-kinase anchoring protein 13)
- ST14 (ST14 transmembrane serine protease matriptase)
- HNRNPA2B1 (heterogeneous nuclear ribonucleoprotein A2/B1)
- MYH9 (myosin heavy chain 9)
- YAP1 (Yes1 associated transcriptional regulator)
- DUSP16 (dual specificity phosphatase 16)
- INTS6 (integrator complex subunit 6)
- ACTN4 (actinin alpha 4)
- EZR (ezrin)
- TOX3 (TOX high mobility group box family member 3)
- MEIS2 (Meis homeobox 2)
- GMDS (GDP-mannose 4,6-dehydratase)
- VMP1 (vacuole membrane protein 1)
- FZR1 (fizzy and cell division cycle 20 related 1)
- SIPA1L2 (signal induced proliferation associated 1 like 2)
- TUFT1 (tuftelin 1)
- RNF43 (ring finger protein 43)
- PDLIM5 (PDZ and LIM domain 5)
- SLC20A2 (solute carrier family 20 member 2)
- CATSPERB (catsper channel auxiliary subunit beta)
- CYP3A5 (cytochrome P450 family 3 subfamily A member 5)
- MECOM (MDS1 and EVI1 complex locus)
- ADAM10 (ADAM metallopeptidase domain 10)
- LURAP1L (leucine rich adaptor protein 1 like)
- EPS8 (EGFR pathway substrate 8, signaling adaptor)
- RDH10 (retinol dehydrogenase 10)
- VPS37B (VPS37B subunit of ESCRT-I)
- ATP10B (ATPase phospholipid transporting 10B (putative))
- MAN1A1 (mannosidase alpha class 1A member 1)
- KIAA1217 (KIAA1217)
- ABHD2 (abhydrolase domain containing 2, acylglycerol lipase)
- LPP (LIM domain containing preferred translocation partner in lipoma)
- TCF7L2 (transcription factor 7 like 2)
- OAS3 (2'-5'-oligoadenylate synthetase 3)
- RIGI (RNA sensor RIG-I)
- DPP4 (dipeptidyl peptidase 4)
- DIP2B (DIP2 acetate--CoA ligase B (putative))
- BCL2L1 (BCL2 like 1)
- GCLC (glutamate-cysteine ligase catalytic subunit)
- FNIP2 (folliculin interacting protein 2)
- EREG (epiregulin)
- TC2N (tandem C2 domains, nuclear)
- SERPINB1 (serpin family B member 1)
- ACTR3 (actin related protein 3)
- ARGLU1 (arginine and glutamate rich 1)
- DOCK1 (dedicator of cytokinesis 1)
- TBL1XR1 (TBL1X/Y related 1)
- SLC2A1 (solute carrier family 2 member 1)
- TRIM2 (tripartite motif containing 2)
- SMYD3 (SET and MYND domain containing 3)
- MAP3K5 (mitogen-activated protein kinase kinase kinase 5)
- MYO5B (myosin VB)
- PLCB1 (phospholipase C beta 1)
- TNFRSF10B (TNF receptor superfamily member 10b)
- SEPTIN9 (septin 9)
- SLC2A12 (solute carrier family 2 member 12)
- OAS1 (2'-5'-oligoadenylate synthetase 1)
- NAALADL2 (N-acetylated alpha-linked acidic dipeptidase like 2)
- FHL2 (four and a half LIM domains 2)
- APLP2 (amyloid beta precursor like protein 2)

Decreased expression (100):
TPT1, NDRG1, LYZ, PTMA, GAPDH, HLA-B, ZMYND8, EGR1, HSPA5, RPL35A, PHF3, MBNL2, RPS6, IGFBP3, FTL, N4BP2L2, P4HB, EIF1, TMSB10, GOLGB1, HSP90B1, MUC20, B2M, PKM, UBC,
RPL34, TXNIP, HM13, LOC112694756, ERO1A, ZKSCAN1, DNAJC3, RPL23, NPSR1, GFPT1, GNAS, TM9SF3, PLA2G2A, PDIA3, SCD, AHI1, RAB7A, NT5C3A, MPHOSPH8, SRRM2, SLC38A1, RPS19, RPL26, TM4SF19, PABPC1,
HLA-E, TTC3, MT2A, RPS24, WDR45B, RBPJ, ARF1, ATF4, GCC2, GOLGA4, CSTB, VDAC1, COG6, PGK1, SERF2, ATP1B1, UFM1, H1-0, VOPP1, RPLP1, RPL11, RRBP1, XAF1, AP3B1, COPA,
FNDC3A, MORF4L2, CTSD, S100A10, EPCAM, GOLPH3L, ARL6IP1, JUN, ENO1, SEC24D, TMSB4X, ARFGAP3, HLA-C, RPS13, FNDC3B, TM9SF2, RPL31, FNIP1, P4HA1, S100A6, UQCRB, TAOK3, F11R, RPL19, RPL37
